# 28d BDZ

Organism: Rattus norvegicus
Source: Enrichr library TG GATES 2020
Set type: genes differentially expressed in rat or human cells and tissues after a compound
Resource: https://toxico.nibiohn.go.jp/english/

Genes (153):
Abcc3, Acaa2, Acaca, Acat1, Acot1, Acot2, Acsm2, Adh4, Ahctf1, Aif1, Aig1, Akr7a3, Aldh1a1, Aldh1a7, Aldh1b1, Anxa3, Anxa7, Ap1s2, Apoa4, Apom, Armc9, Asrgl1, Atp2b2, Bag3, Bbs2,
BCL2A1A, Bcl3, Bmp8a, Bphl, Ca2, Capg, Casp4, Ccnd2, Ccr5, Cd38, Cemip2, Ces1d, Chchd6, Corin, Crat, Creg1, Crem, Crot, Crybg2, Cybb, Cyfip2, Cyp26a1, Cyp2j4, Cyp4a1, Cyp4a3,
Decr1, Decr2, Dio1, Dnase2b, Dusp1, Dusp6, Ech1, Eci1, Ehhadh, Eif4ebp3, Enc1, Enpp1, Ephx1, F5, Fabp12, Fabp5, Fasn, Fbxo46, Fcgr3a, Fgl2, Filip1l, Flii, Fxyd2, G6pc2, Gbp2,
Gfra1, Gls, Glyatl2, GM14744, Gna14, Gnat3, Gsr, Gsta3, Gulo, Hadhb, Hdc, Hibch, Hnrnpa1, Hsdl2, Hyal3, Id3, Ifitm3, Il7, Isyna1, Itgal, Lancl1, Lepr, Lin7a, LOC100911030, Lox,
Ly86, Mbp, Me1, Mgst2, Mmd2, Ms4a6a, Msl3l2, Msra, Napsa, Nipal2, Nqo1, Nupr1, Osbpl3, Pcdh18, Pdzph1, Pex11a, Pklr, Pla2g4a, Pld4, Plin2, Ppcs, Prss32, Prune2, Ptprc, Ramac,
Rbp1, Reep6, Rhof, Rnf31, RT1-CE16, RT1-Da, RT1-Db1, Slc29a1, Slc46a1, Socs2, Spin2b, Stac3, Sugct, Sult2b1, Tbx3, Tifab, Tnfsf13, Tspan13, Tstd1, Tstd3, Ugt2b34l1, Usp18, Vnn1, Vwa8, Wfdc2,
Wfdc21, Zdhhc2, Zwint
